Cell-essential genes in KS-1
Homo sapiens, BioGRID ORCS

To identify gene hits at an FDR < 0.05, ORCS estimated FDRs for the CERES Avana dataset using customized gold-standard positive and negative sets of genes. The custom positive set included genes essential in at least 90% of cell lines in both the CERES Avana dataset (PMID:29083409) and the 10 lines included in Bertomeu et al. (PMID:29038160). The custom negative set included genes essential in zero cell lines from one of the two datasets and in <=10% of the other dataset.

Cells: KS-1 (Glioblastoma Cell Line)
Setup: Timecourse, 21 Days
Phenotype: cell proliferation
Library: Avana (CRISPRn, knockout, Cas9)
Format: Pool, negative selection
Genes scored: 17670
Analysis: CERES
Hit criterion: Score.2 (FDR) < 0.05
Study: Meyers RM (2017), PMID 29083409

Hits (1298):
TBC1D3C, POLR2L, WEE1, RPL10A, SS18L2, RAN, RRM2, NIP7, CDC45, POLR2I, RPS11, PCNA, PSMA1, RPL8, RPS29, RPS20, RPS19, POLR2J, FCF1, RPL5, RPL9, GUK1, LSM2, POLR3A, RPL37,
NCBP2, DTL, SF3B5, TXNL4A, SF3A1, SNRNP200, RSL24D1, RPL18, SNAPC1, RPL12, TMED7, AARS1, SARS1, EEF2, RPL24, COPA, CHAF1B, PSMA6, SNRPE, WDR82, CDC27, RBM22, CCT3, SNW1, PSMB3,
FARSB, SNRPD1, NFS1, RPL23, SF3B4, PSMD7, MYC, BIRC5, WDR43, KPNB1, ATP6V0C, PSMD14, RPP21, UTP4, POLR1C, ORC6, RUVBL1, PSMA4, PSMB5, CIAO3, MAK16, YRDC, SLC39A7, PRELID1, CDC16,
ATP6V1B2, PRPF8, RPL37A, RPL4, RACK1, RPL27, ESPL1, TBC1D3H, RPS9, PRPF19, YJU2, SNRPA1, THAP1, DDB1, PUF60, RACGAP1, LTO1, PSMC3, ANAPC2, SNRPD2, DDX55, YARS1, XAB2, YKT6, SRSF2,
DHX8, SRSF7, POLE2, ZNHIT2, PSMB6, SF3B3, DHX37, FAU, XRCC6, DYNLRB1, XPO1, RUVBL2, NELFB, EIF3CL, NCAPG, CDC123, SNRPB, HNRNPK, TRMT112, PSMD4, PHF5A, RABGGTA, DDX49, PSMA3, EIF3B,
POLR2B, DBR1, PPP1R2, DAD1, GINS2, BUB3, RPS15A, SAP30BP, ATP6V1F, HNRNPC, RAD21, HAUS1, EIF2S1, FMC1-LUC7L2, PSMD3, UBTF, CENPW, VCP, EIF5, SPC24, GINS1, GPS1, SMC2, NUP93, EIF3A,
INTS11, WDR18, ATP6V1A, PAFAH1B1, WBP11, ANKLE2, SUPT6H, RBM39, CCND1, ANAPC11, SUPT5H, ISCU, RPL11, PSMA7, GPN2, CHMP6, RPS24, MCM5, RPS16, CHMP5, NUF2, DDX47, TUBGCP2, TOMM22, RPL7,
RCC1, TCP1, SAE1, SNRPF, POP5, PPWD1, ETF1, POLD1, POLR2E, CTCF, AIRIM, RFC3, RNGTT, CDK1, TOMM40, TRAIP, CDC23, SRSF3, TIMELESS, NSMCE3, PSMA2, SNAPC5, CDC20, RFC2, VPS25,
PRPF38B, ALG2, WDR75, CDK7, INCENP, EIF2B3, NEDD8, ECT2, SNRPG, DDX42, POLR3B, CRNKL1, TRAPPC3, TPX2, RPS3, BUD23, MED8, NRDE2, PSMB4, PAXBP1, PDRG1, PMPCA, NOTCH2NLA, PCF11, NDC80,
ILF3, CARS1, DDX59, DNAJC17, ECD, WDR74, RRP12, QARS1, CLNS1A, RPAP1, TXN, MED30, NOP2, DONSON, WDR77, RPAIN, CHERP, NUP43, SBDS, METTL16, PCBP2, RPL26, OR4F4, PMF1, ELP6,
NARS1, ATP1A1, COPB1, RPS8, RPL35, GEMIN5, PSMG4, DNAJC9, SPOUT1, MED11, RPL13, SRSF11, DDX56, PFDN2, TAF1C, CHMP2A, RPS6, KIN, TRAPPC4, INTS3, HAUS5, GNB1L, SFPQ, RAE1, KIF11,
PPP1R12A, DYNC1I2, SOX10, TARS1, SYS1, DHX15, RNPC3, RPS18, GTF2B, PSMB2, PRIM1, UTP15, SNRNP27, DPAGT1, PCBP1, LUC7L3, MASTL, NCBP1, DCTN6, RPS5, DARS1, CDCA8, CCT4, TBCC, PFDN1,
TNPO3, HARS1, RTCB, EXOSC8, CDC5L, DDX54, SNAPC3, PSMD11, NOP58, TARDBP, UBL5, ANAPC1, NSF, SMU1, CDCA5, TRRAP, MMS22L, TUBB, ERH, NIFK, SEPHS2, NUP133, SMG1, AURKB, NUDT21,
EIF3G, CDC7, IMP4, BCLAF1, TRNT1, HYOU1, SEC61A1, RPS3A, ACTL6A, TSR1, LONP1, POLR3H, RNF4, NOL6, HSPE1, WDR55, INTS9, MARS1, CPSF4, WDR7, URB1, SENP6, MTREX, YARS2, GINS4,
AURKA, DTYMK, POLR1F, LYRM4, EIF4A1, PPP2R1A, DDX41, RPL32, BUD31, PPP4C, GTF3A, ACTR2, ZPR1, DHX33, TRIAP1, EIF3M, POLD3, HSPA9, SNRNP25, SNAPC2, KIF18A, PDCD11, WNK1, CHEK1, EIF2B2,
RPN1, RGPD6, TAF5, MED1, POLR2K, OSGEP, HAUS6, COG3, ARL2, RBM25, TRAPPC11, RPA1, RPL31, POLR2A, CKAP5, SASS6, SF3A2, TAF6, SLC7A6OS, RPL3, SMN2, DUT, RPS17, AP2S1, SDE2,
TINF2, HEATR1, RPS15, ELL, CCNA2, ELP5, RBM42, ZBTB11, RPL27A, ZNHIT3, PRC1, POLE, EIF3I, GSTT2B, VHL, UBE2M, KIF23, RPS25, SF1, GTF2H4, ALG1, FAM86B1, DYNC1H1, H3C15, PAM16,
TBCB, MTBP, ATR, RBBP5, RPS28, GEMIN6, RPL36, NOL10, TICRR, GGTLC2, SMC3, SMC4, GNL2, PHB1, GGPS1, PMPCB, SRP54, NOP56, SNIP1, RSL1D1, CSNK2B, EP400, KRTAP5-7, TIMM10, NACA,
SEH1L, RBM17, SMARCB1, PSMC5, ATP6V0B, NLE1, IPO7, IARS1, RPA3, GRB2, SSRP1, FOXD4, LRR1, EEF1A1, PRPF4, TANGO6, CPSF1, PAK1IP1, UPF1, NUS1, CACTIN, CSTF3, BYSL, C19orf53, RPS14,
COPS6, ZNF830, PGD, RPL19, ZMAT2, YJU2B, KTI12, RABGGTB, RPA2, MPHOSPH10, VARS1, PELP1, RNMT, RMP64, EIF4E, NHLRC2, CENATAC, CDT1, NEDD1, RBM48, MTOR, PRMT1, SNU13, TONSL, SSU72,
MCM7, UTP3, PPP1R10, GPN1, ALG11, IRS2, MFAP1, NUP62, CLP1, LSM7, KRI1, RPS13, ELP1, HSP90B1, TOP3A, HSPA5, MAT2A, USP7, TOP2A, SBNO1, TUBGCP5, POLR1A, RAD9A, USP36, THOC7,
THOC3, CHORDC1, NCAPD3, PPAN, PRPF31, NOP14, RPL14, DDX10, PSMC6, INS, RPF1, CCT5, FERMT2, SUPT16H, MRPL33, XPO5, GINS3, KRR1, RBM28, GTPBP4, RRM1, MNAT1, NOL9, EMC3, EEF1G,
SEPSECS, ATP2A2, UBA2, NVL, CDAN1, EEF1B2, SRP14, SRBD1, RPL18A, PFN1, RPP40, PSMD13, HAUS3, SUMO2, NUTF2, ESF1, CHMP4B, NELFA, POLR2D, COPS8, NMD3, PPP1R8, VPS41, MED17, DDX27,
SNUPN, ZNF574, YEATS2, NCAPG2, COPB2, SPC25, NFYC, SDHD, DCTN5, NSA2, POLR2F, CDK9, CIAO1, SEC13, DHDDS, TSEN54, SETD1A, PSMD6, CSTF1, TBCA, IPO13, SAP18, ELP3, DENR, CNOT3,
TTI2, SART1, STX18, SFSWAP, MED4, TAMM41, U2AF2, CD1D, TAF7, EIF5A, TRAPPC1, BRF1, GTF2A2, CUL2, SGO1, MIS18A, SNRNP35, EXOSC6, EXOSC2, OTOP1, ARCN1, ACTR6, MAD2L2, WDR12, PCID2,
BMS1, GPN3, ABHD11, AFG2B, DDX18, TTC27, RBBP8, DMAP1, EIF3D, RPL22L1, NUCLEOLIN, PPA1, MRPS23, OSTC, PWP2, HJURP, ISY1, NUP88, FARSA, NAA50, AFG2A, SNRNP70, NRF1, RPL7A, NOC4L,
PI4KA, MCM2, PDCD2, RPL6, RPTOR, CAPZB, PSMG2, ZNF676, PSMA5, NPAT, RRS1, CENPK, CDC42, DHPS, NUDC, RPL23A, POLR2G, MED22, TTC1, H2BC11, TBCD, TNNT2, EXOSC3, MSTO1, RPS27A,
CRCP, PDAP1, HNRNPH1, MRGBP, PPP1R11, MARS2, UFL1, NDUFAB1, CMTR1, DSN1, KDM8, RNASEH2C, WDR1, TUBGCP6, BORA, PFDN5, CFL1, SPTLC1, CLTB, ST20-MTHFS, KAT5, PFDN6, ERVW-1, FBXO5, CHMP7,
UBR4, NOP10, PLK1, RPL38, SOD1, MIS18BP1, TBL3, PRPF3, AKIRIN2, PNKP, EXOSC4, RPS2, MED26, POLR1B, MRPS21, NFRKB, UBE2I, RFC5, MRTO4, NOP16, HIRA, TUBG1, CHAF1A, U2SURP, GARS1,
KIF20B, IPO11, ARIH1, EMC7, IMP3, BUB1B, PRPF38A, POLR3E, ABCE1, PAF1, CPAMD8, SCAP, EXOSC10, ANAPC4, ELOB, ADRM1, COPZ1, SEM1, SON, POLA2, RPP30, SPCS3, NUP205, RBM8A, CDIPT,
VIRMA, SRSF6, UBE2N, PLK4, INTS4, FBL, FEN1, ARGLU1, UTP18, PTPN11, GTF2A1, SCFD1, TSG101, U2AF1, SMG5, SUPV3L1, CRLS1, VARS2, PTK2, SYF2, UTP20, IPO9, CDK2, DCTN2, ATP5F1E,
MVD, CENPN, RPS21, NOC3L, NOB1, XRN2, THOC5, CINP, CDC73, OIP5, EWSR1, RTRAF, ALDOA, SMNDC1, POLR2C, LCE1C, BRF2, MMS19, TARS2, MRPL21, RAD17, LETM1, ARL4D, CPSF2, ILF2,
YBX1, ATL2, ELOA3BP, COPS4, RBAK-RBAKDN, PSMC2, CPSF3, COPG1, NOM1, EBNA1BP2, HDAC3, XRCC3, TPT1, AATF, POP7, ZMAT5, EMC1, ATP5ME, PTPA, SRRM1, HSD17B12, TUT1, GRWD1, MZT1, POC1A,
NAA15, EFTUD2, PNPT1, ICE2, KRTAP4-2, ELMO2, WDR3, MICOS13, BRCA1, LRRC37B, CWC22, TIMM13, ANKRD11, PLA2G10, PTCD3, VPS51, TLN1, EPRS1, MRPS24, ACTR10, USPL1, SF3B6, AP2M1, VPS35, WDHD1,
NCAPD2, ZNF492, ACTB, CXXC1, RRP15, CIAO2B, REV3L, CEP43, RPL29, NHP2, RPE, CAP1, CLTC, UBA3, CPSF6, SF3A3, MT2A, PPIL2, KARS1, TMEM258, POLR3F, MCM3AP, DCTN3, RPSA, HNRNPU,
GRPEL1, MOCS3, H2BC13, SF3B1, MRPL35, HOMER3, PIK3C3, DDX11, CCDC86, SPDL1, EIF2B1, DDX21, AHCTF1, GTF2E2, UFM1, H1-8, GOLGA8K, ACIN1, URM1, CSE1L, HINFP, ANKRD20A2P, SRFBP1, CTDP1, RBM19,
MDN1, UBC, ANAPC15, SERF2, RCL1, STUB1, TMEM165, PRPF6, HAUS4, METAP2, RPLP1, GLRX3, NPB, TMA16, SRP72, CHD4, NCKAP1, MAGOH, PSMG3, TPR, COPE, CTU2, PPP1R15B, WARS1, DDX23,
DPPA5, PABPC1, TICAM2, PPIA, ALYREF, PRMT5, BOP1, PSMB7, DHODH, TOPBP1, MRPL41, COPS5, DNAJA3, LSM3, SRSF1, UPF2, GTF3C5, LST1, POLR2H, RFT1, WDR5, ATP5F1D, JUN, ZFC3H1, RBMXL1,
BRAT1, EFL1, SUCO, RUMY2, GNL3, MTRNR2L8, ABCF1, SLU7, GATAD2A, CIAPIN1, SPDYE2, RBM14, NSD1, ROMO1, MRPL38, COPS3, ERCC2, TFRC, SRP9, USP8, EIF3E, KAT8, RRP7A, GEMIN7, EIF3L,
IK, EIF3H, NRBP1, PIGX, CCT2, INTS7, POLR3K, CCNH, MZF1, EIF1AD, DAXX, SNF8, CNOT1, IFITM2, PGS1, DDX19A, PPP1R7, PPP1CA, PSMG1, GLE1, RREB1, KANSL3, GAPDH, CYC1, SRSF10,
EIF6, ATP6V1G1, ELP2, EDC4, OR11H1, SERBP1, DBF4, SRCAP, KRTAP19-3, TAF2, IARS2, PABIR1, ACTR1A, BANP, OR4N2, STRAP, CRKL, POLD2, MOK, PPP2R3C, UBR5, LIPM, BUD13, INTS8, MRPS34,
CD2BP2, EXOSC7, LYPD2, NPM1, CCDC125, POLR3C, BCL2L1, WWTR1, PLAGL2, UQCRFS1, CEP192, SNRPC, DPH6, OR5K2, MTRNR2L1, RMI1, ARF6, MST1, DYNLL1, SEC63, SPRR2G, NAE1, GTF2F2, DDX51, BCAR1,
RNPS1, EXT2, CFAP298, CSH2, GCN1, DOLPP1, TUBE1, PPP2CA, OST4, ALG14, ARMC7, ANAPC13, PRELID3B, CTNNBL1, TGFBRAP1, AARS2, CNOT2, MRPS16, UFD1, TTK, TTI1, IFITM3, HNRNPL, RPS12, DDOST,
CLK2, TRAPPC5, MSI2, OR2T29, FPGT-TNNI3K, HSPD1, TEN1, AP1G2, DHX29, B4GALT3, CCDC106, NPIPA1, CDC40, PRKRIP1, POTEG, NAT10, POLR1H, ATP5F1B, NUP214, PRODH, RPF2, GALP, SHQ1, MRPL2, TMEM230,
WDR54, LSM8, MRPS11, PELO, PTPN23, PIGH, PIGO, CDC6, EFHC1, TRNP1, RTTN, ATP6V1E1, PARP10, RRN3, PPIL4, CENPH, NDE1, PHB2, ADAT2, NOC2L, URI1, ZNG1B, YPEL5, DNAAF10, TEX10,
NBPF3, GOLGA6L1, RC3H1, ACTR8, SRP19, DPH3, CTR9, EXOSC5, RIOK1, SARS2, USP5, OPA1, PSAT1, POU5F1B, CHMP1A, ISCA2, HAPSTR1, NDUFAF8, CENPA, MED9, MRPS12, ICE1, VPS13D, ZCRB1, PYROXD1,
COX11, STON1-GTF2A1L, SIGLEC14, PPIL1, RPL15, FRG1, NOP9, RPL17, EXOSC1, TACC3, SRP68, EIF4A3, KIF14, MSRB1, PABPN1, GPR150, RPS23, SDHA, BCAN, LTV1, KANSL2, FLYWCH2, SDHAF2, NPEPPS, TTF2,
BANF1, TUBA1C, ZP3, E2F6, DPPA2, NCAPH2, HMGA1, URB2, PPARGC1B, DVL1, RPS7, MRPL16, LPA, NDOR1, UBAP1, KRABD5, NUP107, SNRPD3, DHX16, ORC1, FIP1L1, ANKRD49, ZNF217, GET3, C3orf38,
DHX9, ELAC2, TXNRD1, SKP2, STIMATE-MUSTN1, SETD2, PI4KB, UQCRH, TCERG1, LSM6, UCHL5, METAP1, SIN3A, TMED5, CDK11A, TFIP11, FOXD4L6, PSMD2, KNL1, SPTSSA, WDR24, STAT5A, SNRNP48, OR7A17, DOCK6,
JAZF1, PPP6C, MLST8, ZNF253, HECTD1, DDX24, UBE2L3, TRIM49C, RPAP3, MED6, RAB4A, EIF4G2, ADSL, PLRG1, MS4A6A, COG2, UBA5, KMT2B, RAC3, BRIX1, SF3B2, RPLP2, CYCS, PON1, VTI1B,
OR4K1, HARS2, GABPA, AP1S1, CENPT, MRPS6, NUP35, ZC3H8, CGB5, INTS14, CCDC59, DCLRE1B, BARD1, TPRKB, WBP1, LENG1, NXF1, ARPC3, HAUS8, AFG3L2, RANBP2, PGM5, RAD51D, SV2A, SLC29A4,
FOXM1, MIS12, SEC61G, KRTAP21-1, TRA2B, PTCD1, MICOS10, GPR179, RPL7L1, MRPS27, SIMC1, POLR1E, MED21, ZW10, MVK, MCMBP, PRKRA, LENG8, SOD2, SP3, MXRA7, PRRC2A, TESK1
